# ABCG2

Organism: Homo sapiens
Source: Harmonizome dataset LINCS L1000 CMAP CRISPR Knockout Consensus Signatures
Set type: gene perturbation
Association: gene-gene associations by differential expression of gene A following perturbation of gene B
Measurement: gene expression by L1000 assay

ATP-binding cassette, sub-family G (WHITE), member 2 (Junior blood group). The membrane-associated protein encoded by this gene is included in the superfamily of ATP-binding cassette (ABC) transporters. ABC proteins transport various molecules across extra- and intra-cellular membranes. ABC genes are divided into seven distinct subfamilies (ABC1, MDR/TAP, MRP, ALD, OABP, GCN20, White). This protein is a member of the White subfamily. Alternatively referred to as a breast cancer resistance protein, this protein functions as a xenobiotic transporter which may play a major role in multi-drug resistance. It likely serves as a cellular defense mechanism in response to mitoxantrone and anthracycline exposure. Significant expression of this protein has been observed in the placenta, which may suggest a potential role for this molecule in placenta tissue. Multiple transcript variants encoding different isoforms have been found for this gene. [provided by RefSeq, Apr 2012] (NCBI Entrez Gene Database, 9429)

Increased expression (249):
SORL1 G0S2 SCG5 LCN2 HSPA1A S100P FKBP11 IFI27 FIS1 TGM2 UCHL1 ADIRF ANXA3 TSPAN8 PAPSS2 MATN2 IRF9 OLFM4 TACSTD2 SPINK1 PTGER4 FBXO11 CYP1B1 COL14A1 PLA1A
CARD10 RHOB BST2 ASNS EPCAM GSPT2 ZHX2 XIC DDAH1 ABLIM1 CTSH GBA1LP LPCAT1 CFB IRS2 MT1E SULT1C2 SLC2A10 FRS2 BAZ2B MX1 MSLN BTG2 CUX1 MAP4K4
CXCL2 TM9SF3 ALDOB LAMP3 AKAP12 GOLGA8A CRISP3 GATA6 ATP9A LAMP1 RFTN1 KMT5B HSPH1 DMTF1 EIF2AK3 SLC7A1 SGK1 CDV3 ADO TCN1 S100A12 STAT6 ADAR ZNF423 CSRP2
RAP1GAP2 KDM5A OSBPL9 HECA MICAL1 SEC16A TIMP1 DACT1 METRN TRIM8 ZFAND5 RPS6KA2 CYP2C8 ARGLU1 CHST15 ASAP2 CDH2 LYN HNRNPA1 PARP12 EGR1 RRAGD C7 ERBB2 HTR2B
PALLD CNTN1 ASS1 FEZ1 ARMCX1 TJP2 LEF1 NAV2 ZIC1 AFF1 CUX2 ABAT PTEN DNMBP JAK1 TIPARP ARPC1B LAMC2 SARS1 ISG15 KCNJ15 CYTH1 AOX1 HSPA5 ZBTB10
RHOBTB1 MT1F ATP2A3 ZKSCAN5 RBM5 CRP KLHL24 DDIT3 RPS26 MT1X TPST2 F9 CPD CYP4F3 TMEM131L JARID2 QPRT PRRC2C GOLGA8H FLRT3 EIF5B TAF1D MGP OS9 WDR45
COL4A3 HGD CCL20 ZNF165 BACH2 NOTCH2NLA CDKN1A SERINC5 OGN MAGED1 VPS13C SLPI CPT1A UTP14A JADE3 EHHADH USP9X SLC18A1 GPR137B WASL ALDH1A3 STK38 CDC16 LTBP2 SERPINA1
SNRK CYP4B1 GALNT3 CAPRIN2 ZNF302 ARMCX2 FOXO3 PDZK1 SLC3A1 AKAP9 STK10 FAM111A AKAP8 CDK14 DST INTS6 OGA UGCG ABCC1 NUDT4 COBLL1 CTSD NR2C1 COL16A1 LIPG
ATF7IP DNAJA3 NT5C2 ZNF711 MBNL2 UPP1 REG1A UGT2B4 CPB2 INPP4B MT1M DHRS2 SLTM GPRC5A PLBD1 TPD52L2 PLEKHM1 PIK3CD TACC2 NISCH ZBTB18 GARS1 UBR4 NEFH ZFP36L1
CHD7 HERC6 WDR19 SLC38A4 MSMB LEPR ARIH1 FOSL2 KCNK12 C9 IER3 CTH ITSN2 XPNPEP1 TUG1 RRBP1 VAMP8 SULT1A1 SYNE1 LRRC41 GAREM1 MVP KDM6A UPF3A

Decreased expression (250):
MAP7, GAS1, CXCL14, PCNA, GJA1, TMEM158, SELENOP, IARS2, KRT23, KRT17, SDC2, CXCL10, CLEC2B, ASPH, PGAM1, IDO1, IKBKE, CASP2, TNFAIP6, CXCL9, HNRNPL, HS2ST1, EGLN3, KRT5, COL3A1,
S100A4, CLCA4, FAM162A, INHBB, NNMT, SCGB2A2, PRKAR2B, CCL8, HOXB2, ZNF395, SIRT3, PDHX, PIP, EREG, NTS, SCD5, POSTN, EIF5A, GUCA2A, LRRC15, PTGER3, S100A2, ITGAE, CALML3, CSRP3,
ITM2A, LYPD3, KRT7, LAPTM4B, RCAN1, PRDX4, ADM, SELENOF, SCGB1D2, MMP11, HPGDS, RTN2, ITGB3BP, CTSK, GBP1, PRRX1, CGA, SECTM1, ADAM28, KLHDC3, COLEC12, MMP12, CALML5, PDE4B, LMNA,
CLCA1, COL10A1, CALB2, COMMD8, SLC26A2, SNRPB, PMP22, CDK2AP1, EFHD1, LMNB2, CD84, S100A7, CD59, KRT6B, ALDOA, KYNU, NRN1, RRAGA, DLK1, CA9, GNA11, KRT2, HPF1, TNC, GNAO1,
ADAMDEC1, MARCKS, EFNA5, BIRC5, PDLIM3, GRIA2, RPS4Y1, PLOD2, GLO1, IL2RB, APOBEC3B, IGFBP5, COPS7A, SKP1, TMEM45A, KRT10, UBE2M, TMEM14A, CHMP5, SEPTIN10, IGFBP3, KLK7, C1QA, SUB1, CNN3,
SNTB2, GPC1, NOVA1, FCGBP, CNPY3, TPM4, KRT6A, PKM, CLDN8, HBD, SDHD, RNF24, ENTPD3, GSTO1, ANKS1B, CALR, PITX1, PLIN1, TWIST1, ETFB, PERP, HPGD, TIMP3, CHST1, TMEM14B,
KIF20A, VSIG4, PIGR, SERPINF1, CA12, CXADR, LOX, PAK4, NDUFB6, TMX1, AFP, NUTF2, TMEM126B, NID2, BLVRB, CNIH1, RGCC, PADI2, TCTN2, PDGFRA, CGRRF1, SPINK5, NDUFA6, CA2, TCF4,
FBN1, PTMS, EIF3M, LDOC1, SNX10, SOX10, C1QBP, ATP5F1C, NDUFB5, ANGPTL2, KRT1, ARL6IP5, GNG10, CIDEA, DNPH1, ENO1, CYB5B, PIH1D1, GRB7, APOD, ILK, CDCA4, PLS3, SPON1, CNIH4,
BHLHE41, PLPP2, CDH11, AQP8, EPHB3, CYC1, RHOH, HLA-DQB2, ARHGAP32, CD48, SPTSSA, MAP3K5, EIF3I, IFNA17, SERPINI1, MDFIC, LST1, PEG3, RAB25, TXN, LOXL2, RPS6KA5, CD36, CCKBR, PLAGL1,
CHPT1, SPRR1B, TSEN34, CD300A, GNG4, TNNT1, LORICRIN, CILP, LMO3, KCNN4, LAGE3, KCNJ2, GLB1L2, SRP9, CDKN2C, DHRS9, KRT14, GLTP, NDN, MAGEA3, GIMAP5, CD244, RRM1, TRPS1, THOC7

Link: https://ncbi.nlm.nih.gov/gene/9429
